Set: LCMT2
Species: Homo sapiens
Database: Harmonizome dataset CM4AI KOLF21J CRISPRi Gene Perturbation Atlas
Description: leucine carboxyl methyltransferase 2. The protein encoded by this intronless gene belongs to the highly variable methyltransferase superfamily. This gene is the inferred homolog of the Saccharomyces cerevisiae carboxymethyltransferase gene PPM2 that is essential for the synthesis of the hypermodified guanosine Wybutosine (yW). [provided by RefSeq, Jul 2008] (NCBI Entrez Gene Database, 9836)
Set type: gene perturbation
Association: gene-gene perturbation associations by differential expression of gene A following perturbation of gene B
Measurement: gene expression by RNA-seq

Increased expression (260):
AVPR2, HBZ, TREML1, KRT72, ATOH7, SAA1, LRRC3C, CPLX4, CPLX3, RSPH1, SAA4, SPDYE11, KCNE2, EXOC3L1, GUCY2F, C1orf146, C9orf152, TMEM71, CCR3, LCN10, RGPD3, GSC, SP6, SP9, PRG2,
CACNG3, AOC1, KRT86, UMODL1, DNAH8, TMEM215, AHSG, SHBG, TSPAN1, RBP4, SLC22A8, GORASP1, SAMD15, TMEM132C, SOAT2, LTA, RBFOX2, SCIN, CSAG2, RHOV, SIM1, GGT5, PIGR, SIX6, TMEM212,
HLX, SLC6A18, TLR1, CSRP3, IAPP, ASB15, NR1I3, MS4A6E, KLHL35, CCDC17, RAB41, SPMIP1, PSAPL1, ANXA10, OR2A25, ARHGDIB, AMHR2, NRN1, MAP3K7CL, COLEC10, KCNT1, TMEM191B, GJB4, DSG3, OLFM4,
CFAP99, GPR22, REN, GJD4, BLK, AZGP1, CASP5, SCGN, KLRF1, SLC46A2, ENTHD1, C1QL4, ZFP57, TSGA13, GFRA3, PKP1, GCKR, C11orf16, CNOT10, SFRP4, SVOP, ZGLP1, ZNF750, SIGLEC15, MAGED4B,
NR5A1, TRADD, H2BW1, PPP1R14C, PCDH12, HKDC1, MAMLD1, MPIG6B, C22orf42, DRD5, AGXT2, ALOXE3, LYL1, COMP, DAW1, GSTT4, CFAP144, TTC22, ADRA2A, SLC17A3, SPATA31F1, BTG4, SLC36A2, BHLHA15, DMRTB1,
FAM240A, NOTCH2NLB, OR52P1, QRFP, GSC2, EFCC1, PPDPFL, IGIP, KLHL10, ERVV-2, ARHGAP40, TM4SF19, PTCH2, PLA2G4D, TMIGD3, PCDHGA9, SELE, GNGT2, KIF4B, HSPB7, FZD1, NECTIN4, PKLR, TMIGD2, ALOX15B,
MSLN, SYTL4, YPEL4, ZBED6, BCAS1, POTEF, POTEI, NUTM2A, SLC24A5, TBPL2, SQOR, H1-6, DERPC, MSANTD5, PKHD1L1, CD84, CTAGE4, SMIM23, KLF2, MKRN3, CAMK2A, PLPP4, GGTA1, OR56A3, HDAC11,
VAX2, MRPL49, ATP5MF, TVP23A, ACKR3, TBX6, CPXM1, CPED1, PRR16, C17orf100, SNX8, MAP3K7, PPP2R1B, NIBAN3, SKI, BOP1, RRBP1, SRRT, THUMPD1, MAGEB17, NPPC, SARAF, LGALS7B, RTCA, DNM3,
ECHDC1, LPXN, SYCE2, TP73, RNF175, SYNJ2, LOC390937, IDO2, ODF2, PITX2, HSD17B10, SAPCD2, ZNF682, CDK7, EIF2S2, VPS13A, BAD, TENM3, TTLL13, ANKRD45, TARS3, PSMA7, SHANK2, MEF2A, ACSS2,
CTIF, ZFP62, NOTCH3, KLHL2, PIGT, TRIM65, PPP4R3A, FBXL5, MAN1A2, CDC50A, CDK11A, NMU, PSMD5, RBM17, ATAD3B, MTUS1, NF2, ACSM6, ZNF324B, LRRC36, AKR1D1, ZDHHC19, TMEM218, FER, MLYCD,
SP140L, RP2, TMOD3, SELENOV, KLHL7, SEC24C, DDX24, EID2B, LGALS8, SPSB4

Decreased expression (128):
- CCDC60 (coiled-coil domain containing 60)
- NEMF (nuclear export mediator factor)
- TSGA10IP (testis specific 10 interacting protein)
- EIF2AK2 (eukaryotic translation initiation factor 2 alpha kinase 2)
- FZD5 (frizzled class receptor 5)
- OR2A14 (olfactory receptor family 2 subfamily A member 14)
- CPM (carboxypeptidase M)
- SLC8A2 (solute carrier family 8 member A2)
- FRMPD2 (FERM and PDZ domain containing 2)
- MRPL53 (mitochondrial ribosomal protein L53)
- ADRA1D (adrenoceptor alpha 1D)
- CYP2J2 (cytochrome P450 family 2 subfamily J member 2)
- AZIN2 (antizyme inhibitor 2)
- PABPC1L2A (poly(A) binding protein cytoplasmic 1 like 2A)
- ZMYND12 (zinc finger MYND-type containing 12)
- ZMYND15 (zinc finger MYND-type containing 15)
- GJD3 (gap junction protein delta 3)
- ZNF396 (zinc finger protein 396)
- RSPO3 (R-spondin 3)
- GYPB (glycophorin B (MNS blood group))
- BTN3A3 (butyrophilin subfamily 3 member A3)
- ADRB2 (adrenoceptor beta 2)
- GJA5 (gap junction protein alpha 5)
- FPR3 (formyl peptide receptor 3)
- MMP21 (matrix metallopeptidase 21)
- OAS3 (2'-5'-oligoadenylate synthetase 3)
- PRB3 (proline rich protein BstNI subfamily 3)
- SCRT2 (scratch family transcriptional repressor 2)
- IRX3 (iroquois homeobox 3)
- KCND3 (potassium voltage-gated channel subfamily D member 3)
- TCF24 (transcription factor 24)
- RRH (retinal pigment epithelium-derived rhodopsin homolog)
- GPAT3 (glycerol-3-phosphate acyltransferase 3)
- HLA-DMB (major histocompatibility complex, class II, DM beta)
- PCDHA13 (protocadherin alpha 13)
- GOLGA6L7 (golgin A6 family like 7)
- ILDR2 (immunoglobulin like domain containing receptor 2)
- GLIPR1 (GLI pathogenesis related 1)
- LMX1B (LIM homeobox transcription factor 1 beta)
- PLA2G12B (phospholipase A2 group XIIB)
- ETV3L (ETS variant transcription factor 3 like)
- SCT (secretin)
- STAB2 (stabilin 2)
- UBE2L5 (ubiquitin conjugating enzyme E2 L5)
- ABCG8 (ATP binding cassette subfamily G member 8)
- PLA2G5 (phospholipase A2 group V)
- LCT (lactase)
- SMIM36 (small integral membrane protein 36)
- SV2B (synaptic vesicle glycoprotein 2B)
- PPIL4 (peptidylprolyl isomerase like 4)
- ALPL (alkaline phosphatase, biomineralization associated)
- CERCAM (cerebral endothelial cell adhesion molecule)
- TACC1 (transforming acidic coiled-coil containing protein 1)
- AMOTL2 (angiomotin like 2)
- CFAP161 (cilia and flagella associated protein 161)
- IGSF9B (immunoglobulin superfamily member 9B)
- TRIAP1 (TP53 regulated inhibitor of apoptosis 1)
- FGF1 (fibroblast growth factor 1)
- KDM4C (lysine demethylase 4C)
- TNPO2 (transportin 2)
- CLDN1 (claudin 1)
- ASF1A (anti-silencing function 1A histone chaperone)
- TMEM216 (transmembrane protein 216)
- RBFOX3 (RNA binding fox-1 homolog 3)
- PPP1R26 (protein phosphatase 1 regulatory subunit 26)
- TXNDC16 (thioredoxin domain containing 16)
- RCSD1 (RCSD domain containing 1)
- NBPF14 (NBPF member 14)
- MANBAL (mannosidase beta like)
- ZNF324 (zinc finger protein 324)
- ZNF835 (zinc finger protein 835)
- ADGRG6 (adhesion G protein-coupled receptor G6)
- RNF182 (ring finger protein 182)
- GTF2E1 (general transcription factor IIE subunit 1)
- LNPEP (leucyl and cystinyl aminopeptidase)
- BCL7C (BAF chromatin remodeling complex subunit BCL7C)
- IFITM1 (interferon induced transmembrane protein 1)
- GRIK2 (glutamate ionotropic receptor kainate type subunit 2)
- AGER (advanced glycosylation end-product specific receptor)
- FANCM (FA complementation group M)
- C19orf73 (chromosome 19 open reading frame 73)
- RHPN2 (rhophilin Rho GTPase binding protein 2)
- FTCDNL1 (formiminotransferase cyclodeaminase N-terminal like)
- SIRT2 (sirtuin 2)
- GPR27 (G protein-coupled receptor 27)
- PRH1-TAS2R14 (PRH1-TAS2R14 readthrough)
- SLC43A3 (solute carrier family 43 member 3)
- RUVBL2 (RuvB like AAA ATPase 2)
- CDK5R1 (cyclin dependent kinase 5 regulatory subunit 1)
- APEH (acylaminoacyl-peptide hydrolase)
- NTNG1 (netrin G1)
- STAT1 (signal transducer and activator of transcription 1)
- AMD1 (adenosylmethionine decarboxylase 1)
- ENDOV (endonuclease V)
- MTERF1 (mitochondrial transcription termination factor 1)
- SRSF5 (serine and arginine rich splicing factor 5)
- INPP5D (inositol polyphosphate-5-phosphatase D)
- RNF19B (ring finger protein 19B)
- RIOK3 (RIO kinase 3)
- MED25 (mediator complex subunit 25)
- SLC25A18 (solute carrier family 25 member 18)
- SP4 (Sp4 transcription factor)
- LCTL (lactase like)
- CS (citrate synthase)
- TYW3 (tRNA-yW synthesizing protein 3 homolog)
- CIBAR1 (CBY1 interacting BAR domain containing 1)
- KASH5 (KASH domain containing 5)
- ATG4A (autophagy related 4A cysteine peptidase)
- ELL (elongation factor for RNA polymerase II)
- FEZ2 (fasciculation and elongation protein zeta 2)
- FBXL12 (F-box and leucine rich repeat protein 12)
- NME7 (NME/NM23 family member 7)
- BTBD9 (BTB domain containing 9)
- MEA1 (male-enhanced antigen 1)
- BRPF1 (bromodomain and PHD finger containing 1)
- CRNKL1 (crooked neck pre-mRNA splicing factor 1)
- WFIKKN1 (WAP, follistatin/kazal, immunoglobulin, kunitz and netrin domain containing 1)
- CPEB3 (cytoplasmic polyadenylation element binding protein 3)
- FIBCD1 (fibrinogen C domain containing 1)
- RUMY1 (regulator of UNG2 and MKLN1 interacting yippee protein 1)
- TSPOAP1 (TSPO associated protein 1)
- MT1X (metallothionein 1X)
- BAG6 (BAG cochaperone 6)
- CCDC144A (coiled-coil domain containing 144A)
- ERVMER34-1 (endogenous retrovirus group MER34 member 1, envelope)
- ACBD5 (acyl-CoA binding domain containing 5)
- GLTP (glycolipid transfer protein)
- AGMO (alkylglycerol monooxygenase)
